Gene list: Etifenin
Species: Homo sapiens
Database: Enrichr library LINCS L1000 Chem Pert Consensus Sigs
Set type: genes differentially expressed after treatment with a drug or compound
Resource: https://maayanlab.cloud/sigcom-lincs/#/Download

Up-regulated or higher (242):
ADAMTS1, AFG2B, AGBL5, AKAP7, ANPEP, ANXA1, APOB, APOD, AQP3, AREG, AREL1, ATOX1, ATP1B3, ATP5IF1, ATP5MF, ATP5MG, ATP5PD, ATP5PF, BCAP31, BDNF, BPI, C7, CCL21, CCNB2, CD38,
CD52, CDC42, CDC42EP3, CDH16, CEACAM1, CEACAM8, CHAC1, CHMP4A, CHPT1, CIAO3, CIAPIN1, CNN1, CNOT8, COL15A1, COL17A1, COX6B1, COXFA4, CPM, CRCT1, CRISP3, CRLF3, CRP, CSRP1, CST6, CTSZ,
CXCL12, CYTL1, DCXR, DEFA4, DEFB1, DES, DLD, DPP4, DSG3, DSP, DUT, DYNLRB1, E2F2, ECM1, EIF1AY, ELF3, ELK3, EPS8L1, FGFR3, FHL1, FN3KRP, FST, FXYD5, G0S2, GABRP,
GGT1, GJA1, GLUD1, GMPR, GNAI1, GNAS, GNG11, GOLM1, GRB14, GRB7, GREB1, GREM2, GSTM3, GULP1, GYPC, HBD, HDDC2, HERC6, HOPX, HOXC6, ICAM4, IFI16, IFIT1, IGF1, IGFBP6,
IK, IRF7, ISG20, ITGA6, JPT1, KDM5D, KIF20A, KIT, KLF1, KLHDC2, KLK10, KLK11, KLK2, KLK3, KLK5, KLK7, KRT13, KRT14, KRT15, KRT5, KRT6B, LAMB1, LCN2, LDB3, LDHB,
LEPR, LGALS3, LSM1, LTF, LUM, LY6E, LYPLA1, MALL, MAMLD1, MAT2B, MDK, MET, METAP1, MSLN, MSMB, MX1, MYL2, NDNF, NKX3-1, NME4, NMU, NPY, NPY1R, NR2F1, NR2F2,
NR4A2, NT5E, NUDT1, NUP85, NUSAP1, OLFM4, ORC1, PAEP, PALMD, PCCA, PCLAF, PCOLCE, PCOLCE2, PDE4B, PDZK1, PENK, PERP, PGAM1, PIP, PKP1, PLA1A, PLSCR1, POLR2D, PPIH, PPP1R1A,
PPP1R8, PRAME, PRKCA, PRKD3, PRPF4, PSMA2, QPCT, RAB11A, RAC2, RAP2B, RBM34, RBP4, RELN, RHCG, RPA3, RPS17, RPS4Y1, RTF1, S100A10, S100A12, SCEL, SERF2, SERPINB1, SERPINB2, SERPINE2,
SEZ6L2, SGK1, SHCBP1, SLC30A1, SLC35F2, SLC3A1, SLC6A8, SLPI, SMAGP, SPINK5, SPRR1B, SSR4, STEAP1, STK17A, STK32B, STOM, STUB1, TACSTD2, TBC1D9, TCN1, TEX10, TFPI, TFPI2, TGFBR2, TIMM22,
TIMP2, TK1, TM4SF1, TNNT1, TPSAB1, TPSB2, TRAPPC3, TTR, TUBB6, TXNIP, TYMS, UBE3C, UQCRC2, VTCN1, WFDC1, WFDC2, ZNF750

Down-regulated or lower (246):
SMC1A TSC22D3 RUFY3 FCGR2A HSPA2 AUTS2 ACKR3 AVIL RNF167 GRAMD2B MYCL ARHGAP26 C1QTNF3 FABP7 PTPRD GADD45G RAP2A IFRD2 COL4A5 ENPP4 LGR5 CD163 ROBO1 SORL1 HMBOX1
LCK RADX CLIP2 NCAM1 NOX4 RAB20 SAMD4A TNFAIP2 PEG10 DACT1 CXCL9 CCL8 STK26 SAP30 PNMA2 FABP4 PDK3 HERPUD1 KLHL21 NAIP LMO3 EIF2AK3 DDIT3 KRT20 UBQLN2
COLEC12 COL11A1 ISOC1 SPOCK2 CST7 PLCE1 IFNAR2 LRIG1 MMP11 ABAT FGL2 SOBP SYT11 CAPRIN2 ABHD4 MBP SQLE ATP8A1 PAN2 HYOU1 CYB561 ARMCX3 SLC2A10 KCNJ2 CALR
PDE8A LHPP ST3GAL5 ATP7A OLFML2A APBB2 MSMO1 NRCAM LSS MSANTD2 HMOX1 QKI IFRD1 TPD52 PFN2 ACD FABP5 HLA-DQA1 GUCY1A1 PTGER4 HSPA6 IL2RB RASSF4 SMAD7 GPC4
SPOCK1 AMPD3 PADI2 BMP2 DPYSL2 FCER1G MAN1C1 MAP3K8 SLC39A14 ENPP1 ZSCAN18 GCH1 EIF5 IGSF6 VEGFA EGR2 CXCL5 PLEKHB1 PIR RGS1 ABCG1 DUSP10 RABGAP1L NFAT5 SYNJ2
RGS16 KIF1A SGCE ENTPD1 FCGR3B SAT1 SYBU TPCN1 ITGB4 ALDH2 TNFSF4 RFTN1 COTL1 SETD5 C1QA ADAP2 SULF1 IRF1 SLC12A2 THBS2 PALLD P4HTM ZNF232 F13A1 AGO3
LIPG PLIN2 GREM1 MXRA5 VPS13B DDIT4 HNRNPA3 PDE4DIP ANOS1 IQGAP2 EGLN3 MAGED1 RET HSPH1 FKBP1B ZNF91 CRABP1 FGR PER3 TLR2 FAM107A POLG2 IGFBP2 TRIB3 POSTN
CHI3L1 CLTC PFKL C5AR1 SERTAD2 SCG5 FADS2 CXCL10 CCNL1 TOX3 ABHD3 HMGCS1 RASSF2 SNX5 PTPRN2 DMXL2 GPATCH8 COL9A2 SLC46A3 RUFY2 TRIM36 MAGEH1 PCK2 MAPRE2 ASAP2
LPCAT1 MFAP5 FERMT2 RHOB CST3 NEBL CYBB DST ASCL1 VCAM1 EPYC BGN PLBD1 ASPN CLIC4 HSD17B7 FRY DLK1 BMP7 SLC23A2 CNPY3 HOMER3 CYFIP2 NQO1 C1QB
AHCYL2 PBX3 IL17RB TMEM63A CDH11 CPVL UST ALCAM CHN2 BASP1 CELF2 ALG13 CD9 MON2 NR1D2 CD86 BIK NPIPB3 LOXL2 FNDC3B NOD2
